# CPC003 PC3 24H-fenretinide-10.0

Organism: Homo sapiens
Source: Enrichr library LINCS L1000 Chem Pert
Set type: genes differentially expressed after treatment with a drug or compound
Resource: https://clue.io/

Up-regulated or higher (41):
- ADCY2 (adenylate cyclase 2)
- ADH5 (alcohol dehydrogenase 5 (class III), chi polypeptide)
- ADRA1A (adrenoceptor alpha 1A)
- AKAP13 (A-kinase anchoring protein 13)
- ANGPT2 (angiopoietin 2)
- ARID5B (AT-rich interaction domain 5B)
- ASRGL1 (asparaginase and isoaspartyl peptidase 1)
- C2CD5 (C2 calcium dependent domain containing 5)
- CAPRIN1 (cell cycle associated protein 1)
- CCDC144A (coiled-coil domain containing 144A)
- CDHR1 (cadherin related family member 1)
- CENPN (centromere protein N)
- CEP76 (centrosomal protein 76)
- CERS4 (ceramide synthase 4)
- CYP1A2 (cytochrome P450 family 1 subfamily A member 2)
- DDX19A (DEAD-box helicase 19A)
- DKFZP434A062 (uncharacterized LOC26102)
- DTL (denticleless E3 ubiquitin protein ligase adapter)
- EPOR (erythropoietin receptor)
- FTSJ1 (FtsJ RNA 2'-O-methyltransferase 1)
- GAPDH (glyceraldehyde-3-phosphate dehydrogenase)
- GBE1 (1,4-alpha-glucan branching enzyme 1)
- GNL3L (G protein nucleolar 3 like)
- GRID2 (glutamate ionotropic receptor delta type subunit 2)
- GRN (granulin precursor)
- GYS1 (glycogen synthase 1)
- IL16 (interleukin 16)
- ITGA4 (integrin subunit alpha 4)
- JUN (Jun proto-oncogene, AP-1 transcription factor subunit)
- KAT7 (lysine acetyltransferase 7)
- KHDRBS3 (KH RNA binding domain containing, signal transduction associated 3)
- MAIP1 (matrix AAA peptidase interacting protein 1)
- MEIS3P1 (Meis homeobox 3 pseudogene 1)
- MTMR7 (myotubularin related protein 7)
- NBR1 (NBR1 autophagy cargo receptor)
- PRY (PTPN13 like Y-linked)
- PTK2B (protein tyrosine kinase 2 beta)
- SNCA (synuclein alpha)
- SYNGR3 (synaptogyrin 3)
- TAFAZZIN (tafazzin, phospholipid-lysophospholipid transacylase)
- UBQLN2 (ubiquilin 2)

Down-regulated or lower (17):
- AP1M2 (adaptor related protein complex 1 subunit mu 2)
- ATP2A3 (ATPase sarcoplasmic/endoplasmic reticulum Ca2+ transporting 3)
- ATXN2L (ataxin 2 like)
- AURKA (aurora kinase A)
- CAPN10 (calpain 10)
- CCDC33 (coiled-coil domain containing 33)
- CCDC40 (coiled-coil domain 40 molecular ruler complex subunit)
- DCP1A (decapping mRNA 1A)
- DNASE2 (deoxyribonuclease 2, lysosomal)
- EID1 (EP300 interacting inhibitor of differentiation 1)
- FZD1 (frizzled class receptor 1)
- NR0B2 (nuclear receptor subfamily 0 group B member 2)
- RRN3 (RNA polymerase I transcription factor RRN3)
- SPAG7 (sperm associated antigen 7)
- TOR1A (torsin family 1 member A)
- ZSCAN18 (zinc finger and SCAN domain containing 18)
- ZSCAN2 (zinc finger and SCAN domain containing 2)
